Organism: Homo sapiens
Source: Harmonizome dataset Carcinogenome Chemical Perturbation Carcinogenicity Signatures
Set type: small molecule perturbation
Association: gene-small molecule perturbation associations by differential expression of gene following small molecule perturbation
Measurement: gene expression by L1000 assay

Increased expression (57):
CXCL2, PTGS2, KLHL21, KCTD5, CARMIL1, WIF1, STXBP1, PTPN1, STAP2, ETS1, CXCL3, TXNRD1, WASHC5, BMP2, IGHMBP2, ISOC1, F3, ALAS1, CADM1, IL13RA2, FRS2, RSU1, PAF1, MFAP2, CCL2,
AURKB, DHRS2, TGFB3, FST, CREB1, FGFBP1, MFAP4, DFFA, ASCC3, SPHK1, AGPAT2, LAMA2, SLC2A6, CBR1, CDPF1, SNX7, HIF1A, LAMB3, TUBB6, MRTO4, RB1, SETBP1, SLC20A1, LOC102724428, RHOBTB2,
GCLM, STUM, CDA, SCRN1, SFTPB, PWP2, CCNL2

Decreased expression (59):
- CD81 (CD81 molecule)
- NPDC1 (neural proliferation, differentiation and control 1)
- TES (testin LIM domain protein)
- CCNB1 (cyclin B1)
- VPS28 (VPS28 subunit of ESCRT-I)
- THAP11 (THAP domain containing 11)
- TM9SF3 (transmembrane 9 superfamily member 3)
- PRCP (prolylcarboxypeptidase)
- TMEM50A (transmembrane protein 50A)
- DIPK1A (divergent protein kinase domain 1A)
- CDKN1B (cyclin dependent kinase inhibitor 1B)
- FOS (Fos proto-oncogene, AP-1 transcription factor subunit)
- BASP1 (brain abundant membrane attached signal protein 1)
- EZH2 (enhancer of zeste 2 polycomb repressive complex 2 subunit)
- BSCL2 (BSCL2 lipid droplet biogenesis associated, seipin)
- DDIT4 (DNA damage inducible transcript 4)
- REPIN1 (replication initiator 1)
- CLPX (caseinolytic mitochondrial matrix peptidase chaperone subunit X)
- GALNT15 (polypeptide N-acetylgalactosaminyltransferase 15)
- ORAI3 (ORAI calcium release-activated calcium modulator 3)
- HSPA1A (heat shock protein family A (Hsp70) member 1A)
- RAMP1 (receptor activity modifying protein 1)
- PRAF2 (PRA1 domain family member 2)
- CSPG5 (chondroitin sulfate proteoglycan 5)
- ZNF76 (zinc finger protein 76)
- KLRC1 (killer cell lectin like receptor C1)
- ZNF580 (zinc finger protein 580)
- ACAD10 (acyl-CoA dehydrogenase family member 10)
- TOP2A (DNA topoisomerase II alpha)
- BAD (BCL2 associated agonist of cell death)
- CGREF1 (cell growth regulator with EF-hand domain 1)
- NLRP4 (NLR family pyrin domain containing 4)
- ANKRD55 (ankyrin repeat domain 55)
- CAMLG (calcium modulating ligand)
- HTN3 (histatin 3)
- NFIL3 (nuclear factor, interleukin 3 regulated)
- SNTG1 (syntrophin gamma 1)
- OMG (oligodendrocyte myelin glycoprotein)
- CDC20 (cell division cycle 20)
- ARF5 (ARF GTPase 5)
- PHKB (phosphorylase kinase regulatory subunit beta)
- CCNB2 (cyclin B2)
- BPHL (biphenyl hydrolase like)
- NME3 (NME/NM23 nucleoside diphosphate kinase 3)
- DNM1 (dynamin 1)
- FAM50B (family with sequence similarity 50 member B)
- RNFT2 (ring finger protein, transmembrane 2)
- GSTK1 (glutathione S-transferase kappa 1)
- TENT5C (terminal nucleotidyltransferase 5C)
- WASHC4 (WASH complex subunit 4)
- BID (BH3 interacting domain death agonist)
- MAGED4B (MAGE family member D4B)
- BBS10 (Bardet-Biedl syndrome 10)
- ZDHHC7 (zDHHC palmitoyltransferase 7)
- SMARCC2 (SWI/SNF related BAF chromatin remodeling complex subunit C2)
- ASTN1 (astrotactin 1)
- DPF1 (double PHD fingers 1)
- ARL6IP4 (ARF like GTPase 6 interacting protein 4)
- UBE2C (ubiquitin conjugating enzyme E2 C)

Set: CRCGN017_MCF10A.WT.HP_24H:A15
pyocyanin 11.11 um perturbation at 24 h in MCF10A.WT.HP (Carcinogenome)
